Organism: Homo sapiens
Source: Harmonizome dataset NIBR DRUG-seq U2OS MoA Box Gene Expression Profiles
Set type: drug perturbation
Association: gene-drug perturbation associations by differential expression of gene following drug perturbation
Measurement: gene expression by RNA-seq

Increased expression (67):
FBXW5, GAPDH, FAU, RPS15, APRT, PSMB6, KRT81, KRT18, RPS14, NDUFA11, POP5, ROMO1, RPS27, UBC, RPL37A, TNNI3, TAGLN, NDUFB10, PSMB3, LGALS1, MYL2, MYL12B, UQCC3, HDGF, MICALL1,
ATOX1, MLF2, RPL18A, METRN, TIMM17B, RPLP2, KRT17, BLVRB, LMNA, CRYAB, SNRPD2, TBCB, RPL18, UQCR11, ZNRD2, RPL31, SNX8, BUD31, BOP1, NDUFA13, HSPB1, DMKN, COX6B1, RPS5, MCM4,
RPL35A, RPL38, NAA10, LAMTOR1, DMAC1, PPDPF, RPS29, MFGE8, PTGES2, UQCR10, LOC112694756, PGRMC2, UQCRC2, GSDMD, YDJC, C19orf33, TMEM238

Decreased expression (24):
PPM1G YBX1 DHRS2 TMED9 ZNF185 VAPA BCAP31 MAGED1 PKM EIF1 KPNB1 RRAS2 TPT1 CTCF ACTG1 CTSB PCLAF IER5 VPS72 NFKBIA ATF6 STMN1 POTEF ID1

Gene list: AA-50-FY68_0.1uM
Dose=0.1uM (Novartis)
